# vitamin c DB00126 mouse GSE32994 sample 3508

Organism: Mus musculus
Source: Enrichr library Drug Perturbations from GEO
Set type: genes differentially expressed after treatment with a drug or compound
Resource: http://www.ncbi.nlm.nih.gov/geo/

Up-regulated or higher (356):
E2f8, Cdk5rap2, G6pc1, Cenpn, Nsl1, Krtap9-20, Lmnb1, Krr1, Clhc1, Trdmt1, Cdca8, Rnaseh2b, Tlcd2, G6pdx, Bglap3, Ccl8, Tasp1, Gem, Dpp10, Pclaf, Krtap5-3, Hpgd, 1700013G24Rik, H2ac15, Tex52,
Gm9961, Aldh1l1, 9530002B09Rik, Rny1, Cep55, Abca12, Lum, Spc25, Pimreg, As3mt, Gse1, Gm10484, Pole, Pramel27, Aqp1, H2ac4, Kcnip1, H3c11, Camk4, Mcm6, Ckap2l, Lyz2, Nefm, Sele, 2610034B04Rik,
Or5b117, Or2b4, Cxcl5, Gfra1, Melk, Or4k48, Ibsp, Chl1, H3c10, Plk1, Nsg1, Diaph3, Ect2, H4c4, Diras2, Rad51, Mmp23, Rps4l, Zw10, Vnn3, Vmn2r54, Gstp2, Aadacl2, Gsdmc2, Stmn1,
Brca1, Wdhd1, Tnn, H3c3, Apcdd1, Mtfr2, Ifna2, H2ax, Ncapd2, 9530091C08Rik, Cenpa, Gstt1, Mastl, Mcm7, Bub1b, Kntc1, Ticrr, Mad2l1, Sbspon, Sfrp2, Or14j2, Penk, Elovl7, Pth1r, Clstn2,
Tk1, Il7r, Or6ae1, 6030498E09Rik, Nrcam, Gas2l3, Ly6g6e, Dnajc15, Dio2, Angptl4, Anpep, Pbk, Vegfd, 4930560O18Rik, Acp5, Hmgn2, Steap3, Atp6v0d2, Prlhr, Minar2, Cdh12, Phf19, Kng2, Man2a1, Pole2,
S100a4, Saa1, Or12e13, Adam8, Irak3, Actg2, Tox3, Mmp28, Rnf208, Sgo2a, Knstrn, Or8k18, Ccnb1, Pgbd1, Tmem100, Incenp, Aldh1a3, Ccr9, Nusap1, Adh7, Nefl, Cldn1, Clspn, Kbtbd6, Ptger4,
Serping1, 1700031F05Rik, Crip1, Lrrtm2, Gdf3, Ccnb2, Snord95, Cenpf, Or10z1, Slc44a5, Cck, H2bc13, Mboat1, Slc16a5, Clec4b1, Pcbd1, Wdfy2, Rapgef4, Haus5, Ccnf, Mcm5, Selp, Thy1, Shcbp1, OLFR43,
Or5t15, Ikzf2, Kcnk13, Kif23, Cd180, Cped1, Snord52, Aurkb, H4c3, Sprr2e, Rad54l, Kera, Ccn3, 6430706D22Rik, Shisa6, Gpat2, Suv39h2, Gask1a, Neto2, Alpl, Nuf2, Or4c102, Tgfbr3, Gda, Rbp1,
Akr1b8, Igf1, Rasl12, Zfp418, Troap, Gm5114, Gabrg3, Racgap1, Cdca2, Or4g17, Elavl4, Wfdc17, Mki67, Gje1, Fbxo5, Mtr, Arhgdib, Htra3, Plac8, Tacc3, Chrm2, Ttk, Col6a6, Neil3, Ntf3,
Espl1, H2bc14, S100a10, Kif2c, Birc5, H1f5, Rnu2-10, Tmpo, Uhrf1, H4c14, Pdpn, Or2aa1, Trip13, H2bc7, Gng3, Frem1, Lig1, H4c9, Selenoh, Plpp3, Myocd, Ccn5, Macir, Slc26a7, Tgm1,
Slc43a3, Prim1, Mxd3, Mcm3, Nmbr, Il10, Dnmt1, Chst1, Tmem60, Spag5, C1qtnf2, Hmgb2, Pola1, Ncaph, Or1j21, H3c13, Spaca1, Kif14, Ccna2, Ly6c1, Otop1, H1f1, 2300002M23Rik, Serpinb3a, Dlx1as,
Or6c66b, Snord1b, Hmx2, Ephx2, Shtn1, Prl2c3, Pappa2, Ebf1, Erlin1, Mageb2, Scara3, Or2ag17, Dlgap5, Unc93b1, Nek2, Chtf18, Fancm, Catip, Cep152, Or4e2, Clec2d, Ecscr, Pmch, Cacng5, Plscr4,
Anln, Eif1ad15, Ccl11, Ncapg, Hoxa2, Sncg, Fgf9, Gm16386, Kif22, Mal2, Gm5891, Cdh17, Esco2, Ldb2, Asf1b, Rpa1, Cdc20, Reep1, Iqgap3, Rnf125, Prim2, Gpm6a, Omd, Dtx4, Cdc25c,
Kif15, H3c6, Clec14a, Tnfrsf11b, Abca9, Or6c206, Clvs2, Cenpi, Dipk1a, H4c6, Fras1, Serpinb1b, Tmem106a, Ccl22, Wdr90, Chst8, Vgf, Sult2a6, Slc25a34, Lacc1, Aurka, Fndc1, Tpx2, Mrgprb1, Cpn1,
Tmem239, Fcrl5, Htr7, Gen1, 4932414J04Rik, Hmmr

Down-regulated or lower (244):
4921536K21Rik, AB010352, Actbl2, Adam3, Adgrg2, Adgrv1, Ak4, Akirin1, Aldh1a2, Amot, Anxa10, Apc2, Apol6, Arhgef9, Armh4, Asns, Atp6v0e, Bhlhe22, Bhlhe40, Bhlhe41, Bloc1s4, Btg2, C1qtnf3, Ca12, Ccdc85a,
Cd46, Cdc42ep3, Cdh10, Cdkl5, Cdkn1a, Cebpzos, Cert1, Cfap300, Chsy3, Clca1, Cma2, Cpox, Cst11, Cst7, Csta2, Cth, Ctla2a, Cxcl10, Cxcl11, Cylc1, Cyp2c66, Cyp2d40, Cyp4a12b, Cypt2, Dach1,
Dcaf12l1, Ddi1, Ddit3, Defb11, Dgkk, Diaph2, Dlk1, Dnajb4, Dner, Ecrg4, Edil3, Ell2, Elovl4, F3, F8, Fam171b, Fibin, Fjx1, Foxd2, Fzd3, Gabra2, Galr1, Garin3, Gbp2, Gbp2b,
Rgs16, Gjd2, Gkn3, Gla, Gm4724, Gm5424, Gm6710, Gm7247, Gm9871, Gm9927, Gpc3, Grk4, Gucy1b1, Gvin-ps3, Gvin1, Gzmd, H2ac6, Has2, Hbegf, Hecw1, Hmox1, Hoxa1, Ifi205, Ifi44, Ifit1bl2,
Ifit2, Ifit3, Ifit3b, Ifna14, Il11, Il15, Il36b, Il7, Inhba, Irgm1, Itga8, Ivl, Kcnc4, Kcnj4, Kif5c, Lce1h, Lce3a, Lcorl, Lipg, Map9, Mblac2, Mboat2, Mcpt8, Megf10, Micu3,
Mill1, Mir125b-1, Mir15b, Mir205, Mir495, Mmp13, Mmp3, Msl3l2, Narf, Nat8f7, Ndnf, Npr3, Npy5r, Nrk, Nts, Nudt11, Ogn, Or10aa1, Or10ak9, Or10al2, Or1e23, Or1j15, Or1m1, Or2ak5, Or2av9,
Or4b1, Or4c117, Or5k16, Or6c66, Or6c6c, Or6c88, Or6n2, P4ha1, P4ha2, Pate5, Pcdhb19, Pdk1, Peg10, Perp, Phyhd1, Pigc, PIH1D3, Pik3cb, Pmaip1, Polr1f, Pop1, Postn, Ppef1, Prdx6b, Prkaa2,
Prl8a9, Prokr2, Ptgs2, Ptx4, Pyy, Rab39b, Ralgps2, Retreg1, Rian, Rlf, Rnd1, Rnf128, Rps6ka6, S100g, Samd9l, Scn2a, Sema3c, Semg1, Serpini1, Sesn2, Spp1, Slamf9, Slc16a3, Slc35a2, Smim10l1,
Spdye4b, Speer4a1, Stc2, Stk32a, Syde2, Syt14, Tceal6, Tcrb-J, Tfap2d, Tfrc, Tgtp1, Tmem74, Tmem81, Tnc, Tnfsf18, Trib3, Trim30a, Trim40, Trp53inp1, Try10, Tslp, Tspan7, Tubb3, Uba6, Uggt2,
Vldlr, Vmn1r48, Vstm5, Wdr20rt, Wnt16, Zbtb6, Zbtb8b, Zfp322a, Zfp345, Zfp420, Zfp518a, Zfp654, Zfp668, Zfp748, Zfp760, Zfp81, Zfp830, Zfp958, Zmym6

Study: GSE32994
